Set: butyrylcholine-cl
Species: Homo sapiens
Database: Harmonizome dataset LINCS L1000 CMAP Chemical Perturbation Consensus Signatures
Set type: small molecule perturbation
Association: gene-small molecule associations by differential expression of gene following small molecule perturbation
Measurement: gene expression by L1000 assay

Increased expression (281):
HIGD1B, BCL7B, IFI44, GLI2, RNF8, CMTR1, KRT31, LAMP3, H2BC13, PVT1, XIAP, TFF2, ZNF106, SLC39A8, DDX50, SLC3A1, PEF1, OPRL1, C2CD2, AICDA, SAMD9, PRUNE1, FOXF2, CEP57, HOXC11,
DDX60, IPPK, AK4, E2F2, MAP3K4, RASIP1, CTSH, CGREF1, TCHH, RGS13, MOK, WNT5A, BEX1, KDM3A, PLAA, ARK2N, CHP1, TEAD3, ELL, IRS1, CALCR, CHRNA9, TDRD12, PLA1A, ADNP2,
OLIG2, RUVBL1, PTK6, EXPH5, NKIRAS2, SPON2, LNPEP, ETV7, NLRP3, MAOA, ZSCAN31, MAGEA8, CLIC3, OASL, SOCS7, OR2B2, HDAC1, TNNC1, SNAP29, SKP2, LMO2, CORO7, KLK13, GBA1LP, AGR2,
HERC5, WDR70, WDR7, LGALS4, TSPAN8, GCKR, MARCKSL1, SLC6A20, ATG2A, ZDHHC4, IL20RA, SULT1C2, HSD17B2, ANKRD1, KRT33B, VNN2, POF1B, PPARD, GSTM3, BEX3, SYNM, HEY1, DKK4, HERC6, CASP7,
IFIT3, GEM, TGFA, EDA, TNIP1, H2AZ2, LRRC36, ALMS1, FGFR4, FOXN3-AS2, OR1G1, CPEB1, DFFB, SP110, DNALI1, H2AC8, CCHCR1, CCP110, MAGEA10, MYH7, PLA2G1B, RAB8B, FBXO42, EHD4, SCG5,
C1orf115, RADX, MTRR, LAD1, PLSCR1, CNOT2, IL18, TUBA4A, TBP, ANXA9, PLBD1, SLC19A4P, PNPLA3, LEPROT, LAMP5, MTMR8, PLEKHM1, PDCD4, FBXO22, MINDY1, IL36G, BBX, CASP10, PMAIP1, GPRASP1,
ZPR1, DNAAF1, STK4, NFASC, FPR1, TANC2, FPR2, SIKE1, PDE1B, WNT2B, FCN3, IFIT2, RIOK3, CH25H, LIPG, PSMB8, SPINK4, PITX2, C4BPB, NKAPD1, ZMYM4, TP53I11, C7, HOMER2, FOXL2,
VIPR1, TRIM21, CENPM, IL33, TTC23, ATF7, CDSN, ID4, CETP, CA12, ARL2, DRD1, DYNC1I1, AASDHPPT, CRYBG2, NXF3, ISG20L2, PIK3C2G, TMEM106C, DSC1, GRIK4, BRWD1, SLC37A4, STAT3, KLK10,
AOC1, IFIT1, RAB25, DMBT1, ZNF35, ALDOB, NPDC1, PNMA8A, CA3, CCT2, PPP1R13B, SLCO4A1, IFI35, GPATCH2L, TM4SF4, RAB29, XIC, VNN1, SIK3, DDX10, PSIP1, HNRNPH2, MSTN, SLCO5A1, OLFML3,
GCAT, GPR25, HS3ST3B1, TFAP4, BAZ1A, GDPD3, CDK20, CYP19A1, RPL34, COLEC11, ITGB1BP1, FAM13A, PRKAB1, VAV3, DHRS7, ADGRF5, THNSL2, TEX2, SLITRK3, PDE1C, GRIN1, DOCK6, M6PR, PCDHB8, KLK11,
LYVE1, PRSS21, MCC, SOX9, TM4SF20, SERPINB2, TBX1, CCDC15, ZNF239, IMPDH2, ARG1, CFAP45, CC2D2B, REG1A, ZEB1, PLCE1, NSUN7, DDO, ARHGAP6, FCER1G, PRKCI, LDB2, TIMM8A, COL17A1, HLX,
E2F3, GPNMB, NAT1, ACRV1, WDHD1, DAP

Decreased expression (344):
DNMT3A, RHOA, NDST4, PCDHA2, ZNF529, SNAP25, LOC202181, SOX11, MADCAM1, GCGR, CMKLR1, CYP2F1, KCNAB3, AMELY, GOT2, GOLT1B, TCF4, ANKRD10, CKS1B, CPPED1, GAB1, SCAI, NEU3, JPT2, KIAA1614,
HMGB3, ARHGAP22, DCHS2, FLAD1, CTNNA1, ZNF385D, PEX2, SHC1, CAPNS1, ALDH7A1, CDK2AP1, TRPC2, ARR3, CEND1, LSM7, COL8A2, ZNF335, TAPT1, CIITA, RNF125, KITLG, SIRT3, CD8A, CLPB, HMBOX1,
ZNF506, FSTL4, TBL1Y, ARL4C, NRXN1, PAK6, SSH1, CRTAM, ERCC4, ANKRD36, EPHB2, MERTK, ABCF2, FIS1, FAM163A, ATP8B4, SEMA3A, ST6GAL1, PTGES3, CXCR3, RNF146, PCDHA5, CYSLTR2, STRN3, IRF4,
DNASE2, SPTLC2, IFNA6, CLASP1, TBX10, LILRB5, DMC1, DAB1, HBS1L, ST8SIA4, TASL, ERICH1, EFR3A, G3BP1, DCAF13, KCTD9, PLAGL1, LYZL6, CDK5RAP2, ST3GAL6, SLC35F2, PAK1, SV2B, ATP5F1B, PTPN18,
CDKL2, BDKRB1, BCL2, VAV1, CEP170, TUB, KCNN1, PPIEL, PRDM2, PRAMEF12, IPO8, FGA, NDUFS7, GADD45G, P2RX7, SH2D3C, PMPCA, GNA11, FOXP3, USP7, GZMH, FBXW11, GLS, OAT, KIR3DL1,
TSPYL1, MAP4K1, CPAP, ART1, ZNF257, NOS2, SLC23A2, CD84, TNFSF4, FNTB, SLC20A1, EEF2, RAB4B, SIRPA, SELE, FGG, SPSB3, AKR1C1, ATP10A, CFAP70, CFL1, SDHAF1, PLAU, AMELX, FCMR,
DCLRE1C, TMEM212, SYNE3, KEL, ANKEF1, ABCD2, FLCN, AKAP5, PTH2R, DENND1C, NSUN6, CAMK1D, BNIP1, ZNF250, YJU2, MAP2K7, LRRN3, FGF21, INSRR, EML4, CAPN1, MLYCD, LCT, CACTIN, CA8,
EBF2, MYOC, B4GALT6, CD244, IL18BP, PDE4C, SDF4, AKR1C2, DYM, PACS2, PKD2, LENEP, CCDC40, MINDY3, CYFIP1, COL11A2, CHAD, ZNF492, MATN3, DRD3, AUH, CEP162, CTBP1, VPS53, ARHGAP44,
CCPG1, PTGDR2, SF3B4, SPOCK1, ZNF221, UCP3, AOC2, MNAT1, SIX1, CDK3, HNRNPAB, NOVA1, TNFRSF10D, NAGPA, GZMM, HMG20B, TIMM50, PRELID3A, SRRM2, PSMC4, PPP3CC, OR12D2, EMSY, POU2F1, RBM19,
NGRN, GPX4, PKD2L1, BCKDHA, CD46, COL5A1, PEPD, UBA6, FGF18, FBN1, GCDH, HDC, RASSF1, CD8B, ZNF573, RND1, SH3BP4, SLC15A2, GTPBP3, TLE5, CDK5R2, ITIH5, RAB5B, PRMT1, CCDC177,
IDH3B, ACSL3, PADI1, PUM2, UGT2B28, ZMYND11, PRPF39, DGKG, INPP4A, ERCC1, HAGH, GPI, NOX3, MAEA, MDFIC, CKS2, FAM215A, CEBPG, KLF15, AP3S2, QDPR, TPT1, TTLL3, DNMT3B, P2RY1,
UNC5C, SNX29, COL9A1, GPR50, WIPF2, ACVR2B-AS1, TFCP2, PITRM1, RBMS3, CHGB, ATP2B4, NUBP2, EPOR, CPOX, UBA2, CLDN8, PLEKHF1, FNDC11, ASMTL-AS1, EML2, PRRX1, IL17B, RBMS2, PAN2, NOP56,
DOCK10, HOMER3, SH3BGRL3, DXO, DDX17, PITPNM1, DDB1, RAG1, IL2RG, COG7, APBA1, PLA2G2E, PARVA, DTNB, CRTAC1, ING1, ZNF43, PDGFRL, IKBKE, IL27RA, ZMYND8, SIRPG, STX2, ACTR2, CD9,
SSTR3, ANKRD27, RPS11, KCNAB2, H1-10, CTNNA3, CTIF, MTFR1, BTD, CNGB3, DIP2A, LGSN, XRCC2, ADGRA3, CAB39, CD63, MTPAP, OR2B6, IL16
